Gene list: Liver Models Regenerating Tissues GSE75677 1
Species: Mus musculus
Database: Enrichr library RNAseq Automatic GEO Signatures Mouse
Study: GSE75677
Set type: genes differentially expressed between conditions of a GEO RNA-seq study

Up-regulated or higher (250):
Scel Syt17 Psrc1 Atp1b2 Elapor1 Ier3 Ano10 Prelid2 Agfg1 Sort1 Fzd3 Cdh1 Msrb3 Psd4 Apcs Stmn1 Impdh1 Slc7a7 Ptpre Slc41a2 Tmem86a Dnajc10 Adcy1 Hid1 Igdcc4
Acta2 Scn1b Gm8113 Podxl Sh2d4a Enpp2 Gria3 Npdc1 Bco1 Macir Gask1b Creb3l2 Cdkn1a Tlr1 Gata6 Alb Cd9 Itga6 Fam177a Rtn4 Neurl1a Gpc1 Trib3 Tstd1 Chrm3
Apoa4 Igsf8 Dnajc1 Drc1 Aebp1 Serpina3n Loxl4 Chka Vill Esm1 Myzap Col4a2 Mtmr11 Scd2 Osbpl3 Cxcr4 Mst1r Klrb1b Anxa2 Actn1 BC089597 Rflnb Slc44a3 Btg2 Acbd3
Rab3d Pygb Nipal1 Mfge8 Capg Lamc1 Ifngr1 Tagln2 Tceal9 Apom Arsg Tubb6 BC048546 Atf3 Cd93 Tcf24 Adamts14 Glis3 Fbxw7 Abcb1a Ddit3 Zfp37 Apoc2 Entpd2 Asns
Id1 Tnfsf13 Golm1 Prkab1 Cd63 Gramd1b Col4a1 Slc7a1 Mcam Tent5c Lratd2 Zfp462 Cyb5r1 Rnf128 Arhgef2 Ahsg Hes1 Morc4 Grk3 Tnfrsf12a Abracl Cdk6 Kng1 Sox9 Slc24a3
Klhl13 Chmp4c Ces2e Klc3 Unc5b Fhl3 Tanc1 Fmo4 Cyp4f16 Garem1 Itgax Zfp704 Vnn3 Gdpd1 Nid1 Derl3 Tmem62 Plxna3 Cd14 Serpina7 Sesn2 Tnnt1 Il1rn Zfp57 Gja5
Ank Rhoc Pgm1 Tpm1 Tbc1d31 Coro1c Bcl10 Aldh18a1 Gss Slc41a3 Akr1c18 Nes Hexa Fndc3b App Ier5 Adm2 Tes Dnm3 Itpripl2 Galnt6 Cxcl17 Wscd1 Scn8a Fgf21
B4galt6 Map4k4 Spred1 Egr1 Pea15a Ddr1 Uap1l1 Alcam Kctd17 Aig1 Arpc1b Tceal8 Apobec3 Slc3a2 Smo Smox Igfbp1 Prkca Pgm3 Ifi27l2b Asph Nck2 Myh9 Prmt2ip Tox2 Pak1
Kif5c Map3k6 Cavin1 Prnd Krt23 Cldnd2 Arhgap22 Naip2 Ms4a7 Vim Serpinb6a Septin6 Clip2 Ggct Abhd2 Tpm4 Foxp4 S100a11 Cyb561 Rarg Inava Cyp4a31 Ehd4 Lgmn Itih2
Adgrg1 Ankrd13b Isyna1 Sgsm1 Fmn1 Fkbp11 Dhrs9 Nxn Rap1gap2 Ddah1 Ptgfrn Clmp Itih5 Sh3bp4 Ctps2 Chst11 Usp43 Bcam Abcd2 Nucb2 Man2b2 P2rx7 Abi2 Sack1f

Down-regulated or lower (250):
1700067K01Rik, Aadat, Abcb10, Abhd18, Ablim3, Acacb, Acsm5, Adh4, Adh7, Adhfe1, Adra1b, Adss1, Agmat, Agtpbp1, Ahcy, Akr1c14, Alas2, Aldh1a1, Aldh1a7, Ang, Asb9, Atat1, Atg16l2, Atosa, Axin2,
Baat, BC029214, Bco2, Bkgd, Ca1, Ccn4, Cd1d1, Cdx4, Ces1d, Ces1e, Ces2a, Ces3b, Cfhr1, Cfhr3, Chic1, Chpt1, Chrna2, Cib2, Clmb, Clstn3, Cnmd, Col5a3, Colgalt2, Cs, Cxcl12,
Cyb5a, Cyp27a1, Cyp2c53-ps, Cyp2c55, Cyp2c66, Cyp2d9, Cyp2g1, Cyp4a12a, Cyp4f14, Cyp7b1, D630039A03Rik, Degs1l, Dhtkd1, Dio1, Dkk4, Dlat, Dmxl2, Dock8, Dpy19l1, E2f8, Elovl3, Elovl6, Epb41l4b, Ephx2, Eva1a,
Fam107b, Fam47e, Fdx1, Fitm1, Fmo5, Fn3k, Fndc5, Fzd7, Fzd8, Gabrq, Gapdhrt, Gas1, Glrx5, Gm14387, Gm18776, Gm4956, Gna14, Gpx1, Gsta3, Gulo, Hacl1, Hectd3, Hibadh, Hsd3b2, Hsd3b7,
Hspb6, Idh3a, Ido2, Ighm, Inmt, Isoc2a, Kbtbd12, Kcnk1, Kcnk5, Keg1, Krt4, Krt79, Kynu, Lactb, Lactb2, Ldhd, Lect2, Lhpp, Lhx6, Lims2, Lin7a, Lrit1, Lrit2, Lrtm1, Macrod1,
Mast3, Mcm10, Mdh1, Meig1, Mettl26, Mfn2, Mgll, Mgst1, Mief2, Moxd1, Mras, Mup-ps1, Mup-ps12, Mup-ps13, Mup-ps14, Mup-ps15, Mup-ps16, Mup-ps20, Mup-ps6, Mup-ps7, Mup10, Mup11, Mup12, Mup14, Mup16,
Mup17, Mup18, Mup19, Mup2, Mup3, Mup15, Mup5, Mup7, Mup8, Naa60, Nat8f2, Nat8f5, Nat8f6, Ndrg2, Nmt2, Npr2, Nudt7, Nxpe2, Oat, Orm2, Orm3, Pank1, Paqr9, Pard3b, Pdhb, Pdilt,
Pecr, Pex5, Phospho1, Pklr, Pnliprp1, Ppef1, Ppp1r1b, Ppp1r9a, Prodh, Ptges, Ptprd, Ranbp10, Rmdn2, Rnase4, Rorc, Rsrp1, Scnn1a, Sec14l2, Selenbp2, Selenoi, Serpina4-ps1, Shpk, Shroom1, Sirt3, Sirt7,
Slc10a1, Slc13a2, Slc13a3, Slc15a5, Slc16a10, Slc19a2, Slc22a1, Slc22a30, Slc22a4, Slc22a7, Mup1, Slc25a21, Slc25a42, Slc27a5, Slc35e2, Slc37a4, Slc46a3, Slc47a1, Slco1a1, Slco1a4, Slco2b1, Smpd2, Sord, Srd5a1, Sult1c2,
Sult2a7, Suox, Tbx3, Me1, Tef, Thrsp, Tlr5, Tmem243, TMEM28, Tmem86b, Tmie, Tprkb, Trhde, Trip4, Ttc39c, Ttc7b, Ugt2a3, Ugt2b36, Ugt2b38, Ugt3a1, Upp2, Wdr91, Zfp982, Zfp992
